Gene set: CPD001 MCF7 6H-sulfinpyrazone-10.0
Species: Homo sapiens
Database: Enrichr library LINCS L1000 Chem Pert
Set type: genes differentially expressed after treatment with a drug or compound
Resource: https://clue.io/

Up-regulated or higher (12):
ADCK2, ALDH1A3, BBS9, CSF1, CTBP2, GATA3, H3C11, HNRNPL, NQO2, NRF1, TLE1, TLR4

Down-regulated or lower (39):
ABR ADAM17 AMIGO2 ANK1 ARHGEF18 ARMCX6 ASB4 AURKAIP1 BLOC1S1 BMAL1 C2CD2 CCHCR1 CD7 CDH4 CFLAR COPZ1 CREBBP CREBZF DDX19A DNASE2 DUSP3 ESR1 ETAA1 ETF1 GABBR2
HDC HESX1 HOXB8 HTR5A IL6ST KBTBD2 MTCL1 NCR1 OPLAH RRN3 SERPINE1 SMYD3 TICAM1 XK
